Organism: Homo sapiens
Source: Harmonizome dataset CMAP Signatures of Differentially Expressed Genes for Small Molecules
Set type: small molecule perturbation
Association: gene-small molecule associations by differential expression of gene following small molecule perturbation
Measurement: gene expression by microarray

Increased expression (100):
- ABCB9 (ATP binding cassette subfamily B member 9)
- ACTC1 (actin alpha cardiac muscle 1)
- ALOX5AP (arachidonate 5-lipoxygenase activating protein)
- APOA4 (apolipoprotein A4)
- APOBEC1 (apolipoprotein B mRNA editing enzyme catalytic subunit 1)
- ARTN (artemin)
- ATXN2L (ataxin 2 like)
- BHMT2 (betaine--homocysteine S-methyltransferase 2)
- BRF1 (BRF1 general transcription factor IIIB subunit)
- CALCB (calcitonin related polypeptide beta)
- CAMKV (CaM kinase like vesicle associated)
- CCDC198 (coiled-coil domain containing 198)
- CD4 (CD4 molecule)
- CD79B (CD79b molecule)
- CDKN2A (cyclin dependent kinase inhibitor 2A)
- CEP112 (centrosomal protein 112)
- CLCN6 (Cl-/H+ antiporter 6)
- CLCN7 (Cl-/H+ antiporter 7)
- CLIC2 (CLIC family member 2)
- CNTNAP2 (contactin associated protein 2)
- CRISP2 (cysteine rich secretory protein 2)
- CSF2 (colony stimulating factor 2)
- CSHL1 (chorionic somatomammotropin hormone like 1)
- CYP1A1 (cytochrome P450 family 1 subfamily A member 1)
- CYP1B1 (cytochrome P450 family 1 subfamily B member 1)
- CYP2E1 (cytochrome P450 family 2 subfamily E member 1)
- DEFB126 (defensin beta 126)
- DGCR5 (DiGeorge syndrome critical region gene 5)
- EMCN (endomucin)
- EPM2A (EPM2A glucan phosphatase, laforin)
- EPYC (epiphycan)
- ERAP1 (endoplasmic reticulum aminopeptidase 1)
- FEZ2 (fasciculation and elongation protein zeta 2)
- FFAR2 (free fatty acid receptor 2)
- FGFBP1 (fibroblast growth factor binding protein 1)
- GABARAPL1 (GABA type A receptor associated protein like 1)
- GBP2 (guanylate binding protein 2)
- GDF5 (growth differentiation factor 5)
- GP5 (glycoprotein V platelet)
- GRM7 (glutamate metabotropic receptor 7)
- GSN (gelsolin)
- GSTA3 (glutathione S-transferase alpha 3)
- GUCY1A2 (guanylate cyclase 1 soluble subunit alpha 2)
- H4C2 (H4 clustered histone 2)
- HCAR3 (hydroxycarboxylic acid receptor 3)
- HDAC6 (histone deacetylase 6)
- HFE (homeostatic iron regulator)
- HNF4A (hepatocyte nuclear factor 4 alpha)
- ICOS (inducible T cell costimulator)
- IFT27 (intraflagellar transport 27)
- IL1B (interleukin 1 beta)
- ITPR1 (inositol 1,4,5-trisphosphate receptor type 1)
- LCOR (ligand dependent nuclear receptor corepressor)
- LDHB (lactate dehydrogenase B)
- LRRC23 (leucine rich repeat containing 23)
- LRRN3 (leucine rich repeat neuronal 3)
- MAFF (MAF bZIP transcription factor F)
- MCAM (melanoma cell adhesion molecule)
- MRPS18C (mitochondrial ribosomal protein S18C)
- MST1 (macrophage stimulating 1)
- MST1L (macrophage stimulating 1 like (pseudogene))
- MYF5 (myogenic factor 5)
- NOVA2 (NOVA alternative splicing regulator 2)
- NPC1 (NPC intracellular cholesterol transporter 1)
- NR3C1 (nuclear receptor subfamily 3 group C member 1)
- NRXN1 (neurexin 1)
- OGDHL (oxoglutarate dehydrogenase L)
- OLIG2 (oligodendrocyte transcription factor 2)
- PLA2G4C (phospholipase A2 group IVC)
- PML (PML nuclear body scaffold)
- PRUNE2 (prune homolog 2 with BCH domain)
- PURG (purine rich element binding protein G)
- RASGRP2 (RAS guanyl releasing protein 2)
- RETREG1 (reticulophagy regulator 1)
- RIPOR2 (RHO family interacting cell polarization regulator 2)
- RPL23AP53 (ribosomal protein L23a pseudogene 53)
- RPS6KA2 (ribosomal protein S6 kinase A2)
- S100A1 (S100 calcium binding protein A1)
- SFTPD (surfactant protein D)
- SGCD (sarcoglycan delta)
- SLCO4C1 (solute carrier organic anion transporter family member 4C1)
- SMIM14 (small integral membrane protein 14)
- SNCA (synuclein alpha)
- SNHG14 (small nucleolar RNA host gene 14)
- SNTA1 (syntrophin alpha 1)
- SPN (sialophorin)
- SPRY1 (sprouty RTK signaling antagonist 1)
- SPRY4 (sprouty RTK signaling antagonist 4)
- STS (steroid sulfatase)
- TEDAR (terminal epidermal differentiation associated RNA)
- THBS3 (thrombospondin 3)
- TNNT3 (troponin T3, fast skeletal type)
- TRBC1 (T cell receptor beta constant 1)
- TRD (T cell receptor delta locus)
- TRH (thyrotropin releasing hormone)
- TRIM68 (tripartite motif containing 68)
- TRPM2 (transient receptor potential cation channel subfamily M member 2)
- VCX2 (variable charge X-linked 2)
- WHRN (whirlin)
- ZNF639 (zinc finger protein 639)

Decreased expression (98):
- ADAM23 (ADAM metallopeptidase domain 23)
- ADGRG2 (adhesion G protein-coupled receptor G2)
- AMPH (amphiphysin)
- ARPIN (actin related protein 2/3 complex inhibitor)
- ATP8B2 (ATPase phospholipid transporting 8B2)
- BHLHE41 (basic helix-loop-helix family member e41)
- C22orf46P (chromosome 22 open reading frame 46, pseudogene)
- C3orf18 (chromosome 3 open reading frame 18)
- CACNA1H (calcium voltage-gated channel subunit alpha1 H)
- CBL (Cbl proto-oncogene)
- CCNO (cyclin O)
- CD79A (CD79a molecule)
- CDKN2D (cyclin dependent kinase inhibitor 2D)
- CEP164 (centrosomal protein 164)
- CLCF1 (cardiotrophin like cytokine factor 1)
- COQ3 (coenzyme Q3, methyltransferase)
- CRIP1 (cysteine rich protein 1)
- CRYBB2P1 (crystallin beta B2 pseudogene 1)
- CSF1R (colony stimulating factor 1 receptor)
- CXXC4 (CXXC finger protein 4)
- DCAF13 (DDB1 and CUL4 associated factor 13)
- DRD1 (dopamine receptor D1)
- DZANK1 (double zinc ribbon and ankyrin repeat domains 1)
- EFNA3 (ephrin A3)
- ETNK2 (ethanolamine kinase 2)
- FAM131A (family with sequence similarity 131 member A)
- FCHSD2 (FCH and double SH3 domains 2)
- FGD1 (FYVE, RhoGEF and PH domain containing 1)
- FILIP1L (filamin A interacting protein 1 like)
- FOXN2 (forkhead box N2)
- FRK (fyn related Src family tyrosine kinase)
- GAMT (guanidinoacetate N-methyltransferase)
- GMPR (guanosine monophosphate reductase)
- GNG4 (G protein subunit gamma 4)
- GPR85 (G protein-coupled receptor 85)
- GRAMD1C (GRAM domain containing 1C)
- GTF3C5 (general transcription factor IIIC subunit 5)
- H2AC15 (H2A clustered histone 15)
- H3C2 (H3 clustered histone 2)
- HAO2 (hydroxyacid oxidase 2)
- HOXA4 (homeobox A4)
- HSPB6 (heat shock protein family B (small) member 6)
- ITIH2 (inter-alpha-trypsin inhibitor heavy chain 2)
- KAT2A (lysine acetyltransferase 2A)
- KDM8 (lysine demethylase 8 (putative))
- KLF7 (KLF transcription factor 7)
- LAX1 (lymphocyte transmembrane adaptor 1)
- LHX1 (LIM homeobox 1)
- LOC729164
- LOXL3 (lysyl oxidase like 3)
- LZTS3 (leucine zipper tumor suppressor family member 3)
- MACF1 (microtubule actin crosslinking factor 1)
- MED31 (mediator complex subunit 31)
- MMP3 (matrix metallopeptidase 3)
- MTNAP1 (mitochondrial nucleoid associated protein 1)
- NDOR1 (NADPH dependent diflavin oxidoreductase 1)
- NPIPB3 (nuclear pore complex interacting protein family member B3)
- NT5E (5'-nucleotidase ecto)
- NTF3 (neurotrophin 3)
- OR1D2 (olfactory receptor family 1 subfamily D member 2)
- OR7E47P (olfactory receptor family 7 subfamily E member 47 pseudogene)
- OTUB2 (OTU deubiquitinase, ubiquitin aldehyde binding 2)
- PACS1 (phosphofurin acidic cluster sorting protein 1)
- PDGFD (platelet derived growth factor D)
- PEX26 (peroxisomal biogenesis factor 26)
- PIGQ (phosphatidylinositol glycan anchor biosynthesis class Q)
- PLCD1 (phospholipase C delta 1)
- PLEKHO2 (pleckstrin homology domain containing O2)
- PMCHL1 (pro-melanin concentrating hormone like 1 (pseudogene))
- PTPRCAP (protein tyrosine phosphatase receptor type C associated protein)
- RAB30 (RAB30, member RAS oncogene family)
- RAB40AL (RAB40A like)
- RFPL1S (RFPL1 antisense RNA 1)
- RUSC2 (RUN and SH3 domain containing 2)
- SETD1A (SET domain containing 1A, histone lysine methyltransferase)
- SLC12A5 (solute carrier family 12 member 5)
- STAG3L1 (STAG3 cohesin complex component like 1 (pseudogene))
- STIM1 (stromal interaction molecule 1)
- TAF4B (TATA-box binding protein associated factor 4b)
- TFAP4 (transcription factor AP-4)
- TGFBR1 (transforming growth factor beta receptor 1)
- THRAP3 (thyroid hormone receptor associated protein 3)
- TMEM158 (transmembrane protein 158)
- TMEM212 (transmembrane protein 212)
- TMEM242 (transmembrane protein 242)
- TRIM36 (tripartite motif containing 36)
- TRPM4 (transient receptor potential cation channel subfamily M member 4)
- TUBG2 (tubulin gamma 2)
- UBTD1 (ubiquitin domain containing 1)
- UNC119 (unc-119 lipid binding chaperone)
- VPS9D1 (VPS9 domain containing 1)
- WDR25 (WD repeat domain 25)
- WDR62 (WD repeat domain 62)
- YIF1B (Yip1 interacting factor homolog B, membrane trafficking protein)
- ZFP37 (ZFP37 zinc finger protein)
- ZNF711 (ZFX family zinc finger ZNF711)
- ZNF804A (zinc finger protein 804A)
- ZSCAN2 (zinc finger and SCAN domain containing 2)

Gene list: phenazopyridine-6100
